Organism: Homo sapiens
Source: Enrichr library LINCS L1000 Chem Pert
Set type: genes differentially expressed after treatment with a drug or compound
Resource: https://clue.io/

Up-regulated or higher (32):
- ACKR4 (atypical chemokine receptor 4)
- AHCYL2 (adenosylhomocysteinase like 2)
- BAZ2A (bromodomain adjacent to zinc finger domain 2A)
- BECN1 (beclin 1)
- CD93 (CD93 molecule)
- CEP104 (centrosomal protein 104)
- CGA (glycoprotein hormones, alpha polypeptide)
- CHCHD7 (coiled-coil-helix-coiled-coil-helix domain containing 7)
- CYP2R1 (cytochrome P450 family 2 subfamily R member 1)
- DDX19A (DEAD-box helicase 19A)
- EHD2 (EH domain containing 2)
- EIF3A (eukaryotic translation initiation factor 3 subunit A)
- ERG (ETS transcription factor ERG)
- ERG28 (ergosterol biosynthesis 28 homolog)
- GOLGA1 (golgin A1)
- GOLPH3 (golgi phosphoprotein 3)
- HBS1L (HBS1 like translational GTPase)
- HTR3A (5-hydroxytryptamine receptor 3A)
- IER3IP1 (immediate early response 3 interacting protein 1)
- IFT81 (intraflagellar transport 81)
- IGFBP1 (insulin like growth factor binding protein 1)
- IMPDH1 (inosine monophosphate dehydrogenase 1)
- NAV2 (neuron navigator 2)
- NPM1 (nucleophosmin 1)
- NPM3 (nucleophosmin/nucleoplasmin 3)
- NPR2 (natriuretic peptide receptor 2)
- NR2E3 (nuclear receptor subfamily 2 group E member 3)
- NR4A3 (nuclear receptor subfamily 4 group A member 3)
- NRTN (neurturin)
- PVR (PVR cell adhesion molecule)
- ULK2 (unc-51 like autophagy activating kinase 2)
- VCL (vinculin)

Down-regulated or lower (42):
- CGGBP1 (CGG triplet repeat binding protein 1)
- ABCF2 (ATP binding cassette subfamily F member 2)
- BHLHE40 (basic helix-loop-helix family member e40)
- AMACR (alpha-methylacyl-CoA racemase)
- ABCA5 (ATP binding cassette subfamily A member 5)
- NTRK2 (neurotrophic receptor tyrosine kinase 2)
- CYLD (CYLD lysine 63 deubiquitinase)
- APEH (acylaminoacyl-peptide hydrolase)
- CHD7 (chromodomain helicase DNA binding protein 7)
- HLA-DMA (major histocompatibility complex, class II, DM alpha)
- FGFR3 (fibroblast growth factor receptor 3)
- ALX3 (ALX homeobox 3)
- ECPAS (Ecm29 proteasome adaptor and scaffold)
- AAK1 (AP2 associated kinase 1)
- PUF60 (poly(U) binding splicing factor 60)
- DBP (D-box binding PAR bZIP transcription factor)
- IFNA14 (interferon alpha 14)
- COL16A1 (collagen type XVI alpha 1 chain)
- CALM1 (calmodulin 1)
- APOBR (apolipoprotein B receptor)
- NALF2 (NALCN channel auxiliary factor 2)
- PHGDH (phosphoglycerate dehydrogenase)
- KIAA0319L (KIAA0319 like)
- AQP1 (aquaporin 1 (Colton blood group))
- CARMIL1 (capping protein regulator and myosin 1 linker 1)
- CDC40 (cell division cycle 40)
- ERAP1 (endoplasmic reticulum aminopeptidase 1)
- COL10A1 (collagen type X alpha 1 chain)
- ARHGAP25 (Rho GTPase activating protein 25)
- GRIN1 (glutamate ionotropic receptor NMDA type subunit 1)
- SH3BP5 (SH3 domain binding protein 5)
- ATXN7L1 (ataxin 7 like 1)
- COL11A1 (collagen type XI alpha 1 chain)
- CCL5 (C-C motif chemokine ligand 5)
- CXCR4 (C-X-C motif chemokine receptor 4)
- IKBKE (inhibitor of nuclear factor kappa B kinase subunit epsilon)
- ARL4C (ARF like GTPase 4C)
- ABCA6 (ATP binding cassette subfamily A member 6)
- ADRA1A (adrenoceptor alpha 1A)
- FOXG1 (forkhead box G1)
- LINC01565 (long independently transcribed non-coding RNA 1565)
- GAR1 (GAR1 ribonucleoprotein)

Set: CPC014 A375 6H-hy-10966-10.0
